Set: Promocells Primed Mrna-Sequencing Technique GSE98428 2
Species: Homo sapiens
Database: Enrichr library RNAseq Automatic GEO Signatures Human
Study: GSE98428
Set type: genes differentially expressed between conditions of a GEO RNA-seq study

Up-regulated or higher (250):
ABC13-47488600E17.1, ABC7-42418200C9.1, ABTB1, AC008686.1, AC025335.1, AC027682.1, AC091493.1, AC108448.2, ACOXL, ADAMTS16, ADAMTS18, ADAMTSL4, ADCY1, ADD2, ADM2, ADRB1, ALK, ALOX12, ANKS4B, ARHGAP9, ASB1, ASB4, ASPDH, ASZ1, AXL,
BACH2, BCAN, BCL11A, BORCS8, BRD4, C10orf67, C4BPA, C4orf17, CABP4, CACNA1A, CAMTA2, CAPS, CCBE1, CCDC30, CD3G, CDH4, CELF4, CELSR1, CFAP92, CHGB, CLDN14, CNR2, COL13A1, CPAMD8, CSF2RA,
CTC-360G5.8, CTD-2062F14.2, CYP3A5, DMWD, DNAH5, DPP6, DPPA4, DPY19L2P2, DPYSL5, DRD4, EEF1A1P31, EFR3B, ELAVL3, EMCN, EMX2, ENOX1, ERFE, F2RL3, FAM110D, FAM167A, FAM86HP, FANCD2, FBXO15, FFAR2, FGF18,
GABBR2, GALR1, GARRE1, GATA3, GCM1, GDF15, GDNF, GDPD5, GDPGP1, GPC2, GPLD1, GPR132, GPR35, GRAMD4P3, GUSBP9, HAGH, HLA-L, HNF4A, HNRNPA1P54, HRK, IGFLR1, IGHVII-30-43, IKZF3, IQANK1, IQGAP3,
IRF7, IRS2, ISLR2, KCNG1, KCNJ15, KCNQ4, KDM6B, KIAA1210, KLHDC7B, KLLN, KSR2, LAMC3, LGI1, LIG1, LILRB1, LIMS2, LINC02898, LMO3, LRRC19, LRRN4CL, LRTM1, MADCAM1, MAFF, MAFK, MARCHF4,
MBD6, MED16, METTL22, MGAT4EP, MINAR2, MIR9-1HG, MMACHC, MOGAT3, MS4A2, MSC, MSI1, MST1R, MSX1, MT2A, MTHFD2P1, MYH14, MZB1, NRROS, NRSN1, ORC1, PAX5, PCDH1, PCDHGB8P, PCED1B, PCSK5,
PDE11A, PDZD7, PITX1, PLA2G2C, PLD2, PLEKHG4B, PLET1, PLK3, PLLP, PPEF2, PPIAL4G, PPIE, PPP1R15A, PPT2-EGFL8, PRDM16, PRDX3P4, PRKCB, PRX, PSG2, PTPN7, RASA4, RASEF, RASGRP4, RBFOX3, RGPD5,
RGS11, RNF150, RNF44, RNFT2, RP1-34L19.1, RP11-1166P10.1, RP11-235E17.2, RP11-274B21.2, RP11-325O24.5, RP11-358L22.2, RP11-452D2.2, RP11-529K1.3, RP11-680E19.1, RP11-848G14.5, RP5-1198O20.5, RPLP0P2, RPS2P45, RPS3AP46, RUSC2, SACK1G, SARM1, SCN1B, SCN8A, SCUBE1, SDK2,
SEC14L5, SFI1, SGPP2, SGSM1, SLC16A10, SLC17A7, SLC22A25, SLC22A9, SLC23A1, SLC25A45, SLC25A48, SLC26A1, SLC26A10P, SLC26A4, SLC28A2, SLC29A2, SLC71A3P, SNX20, SRGAP2B, ST8SIA1, STK40, SULT1A1, SULT1B1, SUZ12P1, SYNPO2L,
SYT1, SYT5, TBR1, TCF23, TFAP2C, TMEM184A, TNK1, TPGS1, TRIM38, TRIM72, TRPM6, TSNAXIP1, TTLL5, UBALD1, UBALD2, UBE2CP3, VEGFA, WNT5B, XYLT2, ZC3H12D, ZFHX2, ZNF414, ZNF462, ZNF66, ZNF688

Down-regulated or lower (250):
ABCE1, ABCG2, ADAMTS1, AGA, AHSA1, AIDA, AKR1C3, ALCAM, ALDH9A1, ANKIB1, ANP32A, ANP32E, AP4B1, API5, ARL1, ARL6IP5, ARPC3, ARSK, ART4, ARV1, ATG4A, ATP1B1, ATP1B3, ATP8B4, B2M,
BEX1, BMI1, BMS1, BORA, BTBD1, BTBD8, C14orf119, CA12, CAND1, CAPRIN1, CAPZA1, CARNMT1, CASP7, CBX3, CCDC47, CDC50A, CDK2AP1, CEBPZ, CFDP1, CIRSR, CMTM6, CNOT11, CNPY2, COMMD3-BMI1, COPB2,
COPS4, COX7B, COX7C, CRISPLD1, CROT, CSE1L, CSTF2T, DCAF6, DDX3Y, DEGS1, DHX15, DHX29, DNAJA1, DNAJC25-GNG10, DNAJC8, DRAM2, DZIP1, EAF2, EDEM3, EIF1AY, EIF5B, ELOVL5, EMC2, EPHA5, ETF1,
EXOC5, F11R, FAM162A, FAM3C2P, FAM89A, FBXO7, FKBP14, FKBP7, FRG1, G3BP2, GALNT1, GALNT5, GASK1B, GJA1, GLA, GNG2, GREM1, GRSF1, GTF2A2, GTF2E2, GTF2H2, GTF2IP4, HACD3, HAUS1, HEXB,
HNRNPC, HNRNPH2, HNRNPH3, HNRNPR, HSBP1, HSP90AA1, HSP90AB1, HSPA4, HSPA8, HSPA8P4, HSPB8, HSPE1, HSPH1, IPO7, ISY1-RAB43, ITGAV, ITM2B, KCTD12, KHDRBS3, KIFAP3, KITLG, KPNA3, LAPTM4B, LDHB, LGR4,
LSM5, MAPRE2, MCTS1, MFAP1, MFN1, MT-CO3, MT-ND4L, MTATP6P1, MTCO1P12, NAA15, NAP1L5, NARS2, NCOA4, NDUFB6, NFYB, NMD3, NUCB2, NUCLEOLIN, NUDT15, NUDT5, NUP98, OBI1, OXCT1, PAM, PAQR3,
PCNA, PFN2, PIBF1, PIGK, PIGX, PIK3R4, PLA2G4A, PLK2, PNRC2, POT1, PPA1, PPID, PPIG, PPP1R3C, PPP3CB, PRDX4, PROC, PRRG1, PSG5, PSMA3, PSMA5, PSMC2, PSMG1, PYURF, RAB13,
RAB18, RAB7B, RANBP2, RCN1, REEP3, RGPD6, RGS7BP, RNF11, RP11-187C18.3, RP11-463D19.2, RP11-572P18.1, RPAP3, RPL39, RTRAF, RWDD4, SCARB2, SCP2, SDAD1, SEC22B, SEC62, SF3A3, SFRP1, SHOX2, SKP1, SLC30A6,
SLC38A4, SMARCA1, SMIM30, SNAI2, SNX3, SOCS5, SPTSSA, SRRD, SSB, STK17B, SUB1, SUGT1, SUMO1, SUPT16H, SYPL1, TAF13, TAF9B, TBC1D8B, TCEAL3, TCEAL4, TCEAL7, TCEAL8, TCEAL9, TENT5A, TFB2M,
TM9SF3, TMEM64, TMX1, TOP2B, TSLIG3B, TSPAN5, TTC3, TUBA4A, TWSG1, UBA6, UBLCP1, UQCRC2, URI1, USP48, VBP1, VPS45, WWP1, ZC3H15, ZFP91, ZMPSTE24, ZNF146, ZNF208, ZNF664, ZNF680, ZNG1F
